Gene set: Pralsetinib_COLO 205
Species: Homo sapiens
Database: Harmonizome dataset Tahoe Therapeutics Tahoe 100M Perturbation Atlas
Description: Pralsetinib perturbation in COLO 205 cell line (Tahoe Therapeutics)
Set type: drug perturbation
Association: gene-drug perturbation associations by differential expression of gene following drug perturbation
Measurement: gene expression by RNA-seq

Increased expression (100):
LMO7, EXT1, SMAD3, SPTBN1, AKAP13, MACC1, ASPH, DST, NFAT5, HSP90AA1, GCLC, ZSWIM6, HSP90AB1, GULP1, CTNNA1, DIP2B, FAT1, TSC22D1, ENO1, MYO1E, SIPA1L2, HKDC1, ZNF292, ETV6, DNAJC15,
PABPC1, DSPP, KYNU, ITGA2, RNF213, SIK3, CANX, ERN1, DCBLD2, HIVEP2, TIPARP, PPP1R15A, FNIP2, FNIP1, PDZD8, LCN2, B4GALT5, ALCAM, DNAJC3, TJP1, RFFL, FZR1, INTS6, NFE2L2, YAP1,
ATP1B1, DIAPH1, DSCAM, MGAT5, MYO5B, FNDC3B, DNAJC5, RBM47, LPP, HSPD1, RAB10, SYNE2, PITPNC1, MYH9, EFNB2, ARIH1, JMJD1C, NPM1, ERBIN, LURAP1L, HUWE1, MAP7, CEMIP, MYOF, MACF1,
DPP4, TMEM65, SLC2A1, MAP4K4, HNRNPA2B1, LOC102724023, ZHX2, KLF5, EIF3A, CXCL8, SET, TRIM2, ELOF1, TNFRSF21, RPL7L1, RPLP0, MAN1A1, AFF4, ADAM10, CTNND1, IGF2BP2, LOC112694756, PPARG, NEDD4L, TOX3

Decreased expression (100):
- TPT1 (tumor protein, translationally-controlled 1)
- ZMYND8 (zinc finger MYND-type containing 8)
- GAPDH (glyceraldehyde-3-phosphate dehydrogenase)
- XAF1 (XIAP associated factor 1)
- EGR1 (early growth response 1)
- LYZ (lysozyme)
- TXNIP (thioredoxin interacting protein)
- HLA-B (major histocompatibility complex, class I, B)
- NDRG1 (N-myc downstream regulated 1)
- STAT1 (signal transducer and activator of transcription 1)
- ITGA6 (integrin subunit alpha 6)
- EZR (ezrin)
- NPSR1 (neuropeptide S receptor 1)
- EGLN3 (egl-9 family hypoxia inducible factor 3)
- ELF3 (E74 like ETS transcription factor 3)
- SNTB1 (syntrophin beta 1)
- TSHZ2 (teashirt zinc finger homeobox 2)
- HLA-C (major histocompatibility complex, class I, C)
- NCKAP5 (NCK associated protein 5)
- N4BP2L2 (NEDD4 binding protein 2 like 2)
- BTBD9 (BTB domain containing 9)
- SQSTM1 (sequestosome 1)
- RHOBTB3 (Rho related BTB domain containing 3)
- SCD (stearoyl-CoA desaturase)
- ZMYM2 (zinc finger MYM-type containing 2)
- MUC20 (mucin 20, cell surface associated)
- ARHGAP26 (Rho GTPase activating protein 26)
- H1-0 (H1.0 linker histone)
- PARP4 (poly(ADP-ribose) polymerase family member 4)
- PATJ (PATJ crumbs cell polarity complex component)
- PLA2G2A (phospholipase A2 group IIA)
- IFI27 (interferon alpha inducible protein 27)
- CHST11 (carbohydrate sulfotransferase 11)
- STS (steroid sulfatase)
- TNS4 (tensin 4)
- CCNL1 (cyclin L1)
- RNF43 (ring finger protein 43)
- GMDS (GDP-mannose 4,6-dehydratase)
- FTL (ferritin light chain)
- PRKCA (protein kinase C alpha)
- NCOA7 (nuclear receptor coactivator 7)
- TMEM62 (transmembrane protein 62)
- GFPT1 (glutamine--fructose-6-phosphate transaminase 1)
- ERRFI1 (ERBB receptor feedback inhibitor 1)
- STAT3 (signal transducer and activator of transcription 3)
- OASL (2'-5'-oligoadenylate synthetase like)
- POLR2A (RNA polymerase II subunit A)
- MECOM (MDS1 and EVI1 complex locus)
- NKD1 (NKD inhibitor of Wnt signaling pathway 1)
- CSTB (cystatin B)
- GNAS (GNAS complex locus)
- LLGL2 (LLGL scribble cell polarity complex component 2)
- WSB1 (WD repeat and SOCS box containing 1)
- ACTN4 (actinin alpha 4)
- BICRAL (BICRA like chromatin remodeling complex associated protein)
- MBD5 (methyl-CpG binding domain protein 5)
- P4HB (prolyl 4-hydroxylase subunit beta)
- NCOR1 (nuclear receptor corepressor 1)
- TMSB10 (thymosin beta 10)
- SDCBP2 (syndecan binding protein 2)
- TFRC (transferrin receptor)
- ITPKC (inositol-trisphosphate 3-kinase C)
- PCK1 (phosphoenolpyruvate carboxykinase 1)
- DIAPH3 (diaphanous related formin 3)
- C6orf132 (chromosome 6 open reading frame 132)
- SAMD12 (sterile alpha motif domain containing 12)
- PCED1B (PC-esterase domain containing 1B)
- TPM4 (tropomyosin 4)
- RPL34 (ribosomal protein L34)
- RBM39 (RNA binding motif protein 39)
- GPRC5A (G protein-coupled receptor class C group 5 member A)
- LCORL (ligand dependent nuclear receptor corepressor like)
- FOXP1 (forkhead box P1)
- ERO1A (endoplasmic reticulum oxidoreductase 1 alpha)
- NECTIN2 (nectin cell adhesion molecule 2)
- VOPP1 (VOPP1 WW domain binding protein)
- ZKSCAN1 (zinc finger with KRAB and SCAN domains 1)
- PLCH1 (phospholipase C eta 1)
- RPL35A (ribosomal protein L35a)
- FOXO3 (forkhead box O3)
- IFI6 (interferon alpha inducible protein 6)
- DDX17 (DEAD-box helicase 17)
- SPG11 (SPG11 vesicle trafficking associated, spatacsin)
- PLAUR (plasminogen activator, urokinase receptor)
- RSAD2 (radical S-adenosyl methionine domain containing 2)
- TOP2A (DNA topoisomerase II alpha)
- MXD1 (MAX dimerization protein 1)
- STAT2 (signal transducer and activator of transcription 2)
- PTBP3 (polypyrimidine tract binding protein 3)
- MAML2 (mastermind like transcriptional coactivator 2)
- RIGI (RNA sensor RIG-I)
- TMEM165 (transmembrane protein 165)
- CLYBL (citramalyl-CoA lyase)
- TC2N (tandem C2 domains, nuclear)
- IFT88 (intraflagellar transport 88)
- JUP (junction plakoglobin)
- ZDHHC20 (zDHHC palmitoyltransferase 20)
- ACSL4 (acyl-CoA synthetase long chain family member 4)
- IRF1 (interferon regulatory factor 1)
- SCARB1 (scavenger receptor class B member 1)
